# CRCGN015_HEPG2_48H:N19

Organism: Homo sapiens
Source: Harmonizome dataset Carcinogenome Chemical Perturbation Carcinogenicity Signatures
Set type: small molecule perturbation
Association: gene-small molecule perturbation associations by differential expression of gene following small molecule perturbation
Measurement: gene expression by L1000 assay

DMSO perturbation at 48 h in HEPG2 (Carcinogenome)

Increased expression (4):
KIF5C XPNPEP1 MAPKAPK2 SYK

Decreased expression (11):
- IFRD2 (interferon related developmental regulator 2)
- TM9SF3 (transmembrane 9 superfamily member 3)
- TXNRD1 (thioredoxin reductase 1)
- PDZD2 (PDZ domain containing 2)
- CCNH (cyclin H)
- SMARCD2 (SWI/SNF related BAF chromatin remodeling complex subunit D2)
- MAFF (MAF bZIP transcription factor F)
- CSRP2 (cysteine and glycine rich protein 2)
- TBC1D31 (TBC1 domain family member 31)
- MT1X (metallothionein 1X)
- CYP4F11 (cytochrome P450 family 4 subfamily F member 11)
